Organism: Homo sapiens
Source: Enrichr library LINCS L1000 Chem Pert Consensus Sigs
Set type: genes differentially expressed after treatment with a drug or compound
Resource: https://maayanlab.cloud/sigcom-lincs/#/Download

Up-regulated or higher (244):
DCN, PFKP, KIF20A, WDTC1, WSB2, RTN4, GSE1, CD1E, MYD88, PKIA, TOX, MZB1, DACH1, MAL, OSBPL10, EIF5, CEACAM7, SLC38A2, LGR5, FSTL3, PTTG1, HDAC4, TPSB2, NUP85, APBB2,
PTGER4, MPO, ESRP1, GAB2, PCK1, P4HTM, CDH2, PITX2, SERPINE2, KDM3A, STK38L, NADSYN1, SGPP1, TYMS, TFDP2, SRSF1, MCM6, DNAJA1, DLGAP5, RRS1, ISG15, ID4, SLC1A5, RNF128, FZD5,
BANK1, LIMCH1, TPX2, ENO2, IGFBP2, TTC27, ASS1, HDAC9, RNF44, PLEKHM1, SPRY2, BEX3, SCD, LPIN1, TRIB3, TEAD4, AOPEP, GGH, BTBD3, ACYP1, CHST2, BDNF, PDHX, FGFR3, CRH,
GATA6, BLNK, CDC42EP3, RNF167, TNNC2, ACAA1, HMGCS2, CAPN6, HSPA8, PCSK6, NEFH, APOBEC3B, C2CD5, RYR1, FGFR4, CD1B, EXPH5, TNFRSF11B, PPARG, TBX2, ORC4, PRKCA, PCBP1, ALOX5, AMOTL2,
PPP2R5E, QSOX1, FOLR1, NREP, MCM2, FXYD2, GDPD3, AKAP12, FABP7, UBQLN2, CCNB1, ST6GALNAC5, ZNF302, ABAT, PRC1, ACTN1, UGP2, CDC42EP4, CST7, TTN, PCLAF, WBP2, GATM, SLC2A3, NDC80,
CKB, KPNA2, COL4A3, ALDH7A1, KLHL41, TNNT1, HMMR, TBCB, ALDH5A1, MARCO, PEG3, NDRG1, NUSAP1, CLCN4, DHCR24, SQLE, PCP4, MAPK1, USP18, FRAT2, CEMIP, RRM2, GAS1, PPP2R5C, TXNDC9,
SLC18A2, GRAMD1B, IFRD1, SVIL, PKM, NR1D2, S100P, PIMREG, P3H2, KRT23, IL13RA2, DNAJB6, FCER1A, STK39, DIRAS3, RAB32, CDKN3, HMGCL, PRUNE2, DKK1, TCEAL9, PLAAT1, FNDC3B, TUBA1A, NFATC3,
TNNI2, TGFA, NT5DC2, ATP6V1D, KRT19, INPP5A, CDCA4, TMEM158, CEP55, HBB, CASP7, MNDA, GBP1, ITGB1BP1, HPCAL1, ZDHHC6, KLK6, DNTT, CIAO3, TPSAB1, QPCT, LAMP3, LSS, CCNB2, JPT1,
FCGR2B, YBX3, STC2, KAZN, USP11, GATA2, KRT7, FABP6, SIAH2, MYL1, UBE3B, MYCN, NCF2, ENPP2, CRBN, CD1C, PHLDA1, TNNC1, PCSK1, CALB1, REN, SORBS2, ENO3, CRYAB, ADIRF,
HMGCS1, RACGAP1, ACLY, DDAH1, PTP4A2, RAB23, EXOC5, LYST, BCAT1, CCN2, POU2AF1, PKIG, RCN1, DIAPH1, SERPINE1, ACTA1, CYP4B1, ANK2, FST

Down-regulated or lower (245):
ZBTB16, SLAMF7, CA12, MGLL, NAA15, MICAL1, MRPS10, IFNGR1, MCF2L, DDX21, ADAM28, AGR2, KCNE4, LTF, SEC24D, AHCYL1, RAB38, CLCA2, TCIM, THBD, CRYBG1, TNFRSF10B, MAPK13, LAMB3, ATOX1,
SNAI2, ASRGL1, CHPF2, ESR1, ZNF652, CREM, MERTK, ATP8B1, PLAT, CILP, LPAR6, CYCS, HOPX, SSBP2, GSDME, CCNF, DCT, EDNRA, SERPINB5, GPR143, SLC15A2, C1S, ATP1A1, GALC, NAMPT,
TSKU, INPP4B, E2F2, NTRK2, GPX2, SLC20A1, FCGBP, CFH, TFAM, TFF3, TSPAN13, EGR3, SERPINA5, CDH19, GCLC, GABRE, SCGB2A1, GOLGA8A, F3, SEC16A, RBM26, FECH, PRDX2, TCFL5, FGB,
LSM8, ALDH1A1, G3BP2, TMEM63A, CD59, NDUFC1, IFI27, ABCC5, NT5E, ZNF160, MSRB2, GEM, NEK3, ALOX15B, ADH5, SLPI, NFAT5, SCNN1A, APOC1, MUC5B, EGR1, IKZF1, EIF5A, PDE2A, PRDX1,
PTHLH, CHL1, ERLIN2, LPAR1, KYNU, AKR1C3, PTGDS, CHD4, FMO5, CD81, KLF9, PIAS3, ACKR1, AR, COL7A1, NUP43, PPP3CA, CES1, PLA1A, COG5, PLXDC1, CYBA, CORO2A, PLAAT4, PLAC8,
MDK, PRR15L, PPA2, MAGEH1, NR1H3, AZGP1, OXA1L, AMIGO2, ST3GAL1, WSB1, TSPAN1, SFRP1, NOTCH2NLA, LSM5, TNFSF10, SCGB2A2, TKTL1, CELSR2, F2RL1, PALLD, CCNH, NME3, APOC2, PTP4A3, KRT5,
OLFM1, HSD17B11, PIK3R1, ABCA8, RHOBTB3, FMO2, MXRA5, AKR1B10, NUDT9, NQO1, SLC39A6, CNDP2, BST2, MT1X, PLEKHS1, CSNK1A1, HNRNPL, AKR1C2, ZNF586, TYRP1, ARHGAP32, CXCL2, MTUS1, OPN3, PLLP,
S100A11, TFPI, TSPO, NSMF, G6PD, NPIPB3, RARRES2, SLC44A4, MICAL2, IER5, CTSC, CYP27B1, ASB8, LAMC2, MLPH, AKR1C1, MMP10, LAPTM5, ALDH3A1, ORM1, PRPF4, EXOSC2, PMEL, SAT1, C3,
LEF1, ELOB, TNFRSF1A, TP63, BCHE, IKBKE, CLDN10, NTS, DIP2A, ABCG2, CP, UGDH, NBPF10, CIB1, HSD17B2, CEBPB, BDH2, METAP1, FAM222B, ADAT1, COL15A1, ITM2A, CAST, CRISP3, SCGB1D2,
CHN1, REC8, IGFBP6, KIF3B, ITPR3, MRPS2, FGG, SPTSSA, AREG, ATP6V0E2, HEPH, TACC1, APOD, PHACTR4, CSTA, PAEP, SLC25A37, IL1R1, RUNX3, SLC39A8

Gene set: Choline
